Up-regulated Genes In Dorsal Root Ganglia Of Dox Treated FRDAkd Mice At 16 Wk GSE98790
Homo sapiens, Enrichr library HDSigDB Human 2021

Study: GSE98790
Set type: gene signatures collected for Huntington's disease research
Resource: https://www.hdinhd.org/

Genes (13):
CSRP2, SNRNP35, IFI27L1, GPNMB, EMID1, CRYM, IFI44, USP18, IFI27L2, OASL2P, IFI27, MMP12, USP41P
